# Enalapril-1500 mg/kg in CMC-Rat-Kidney-5d

Organism: Rattus norvegicus
Source: Enrichr library DrugMatrix
Set type: genes differentially expressed in rat or human cells and tissues after a compound
Resource: https://ntp.niehs.nih.gov/drugmatrix/

Up-regulated or higher (279):
Nudt7, Atp1b1, Cmpk1, G6pc1, Nqo1, Lamtor2, Stmn1, Rpl23, Folr1, Jtb, Ephx1, Fbxo22, Tfrc, Krcc1, Dusp5, Igfbp2, Rad23b, Tmem205, Rpsa, Abcc2, Clu, Plpp5, Bcap31, Kdelr2, Commd6,
Mtmr6, Cwc27, Ltap1, Pitrm1, Psmb7, Cstb, Sars1, Zfand6, Selenof, Klk1b3, Cul3, Mtx2, Mgst1, Ethe1, Gclm, Rfk, Slc25a25, Cmbl, Gnpnat1, Zfp638, Ppa1, Washc3, Ube2b, Psma4, Atp6v0b,
Zfp36, Retsat, Gstm1, Gsta3, Chpt1, Ptgr1, Ifrd1, Rab29, G6pd, Fos, Enpep, Ndfip1, Prps1, Pts, Rpl13a, Sypl1, Acadm, Rida, Ggh, Glul, Cdc50a, Ehhadh, LOC685548, C1qbp, Slco1a8, Tmbim6,
Ciao2a, Zfp36l2, Perp, Nit2, Kti12, Rbpms2, Pxmp4, Gda, Rps19, Tmem134, Tbca, Mrps33, Ythdf3, Pecr, G0s2, Zfp36l1, Akr1b15, Ren, Tmem208, Tm9sf2, Me1, HIAT1, Ca2, Dnpep, Cox7b,
F3, Acaa1b, Pnpt1, Pabir1, Actl6a, Rnf128, Fam120a, Dgat2, Gclc, Acadl, Selenbp1, Scoc, Rtcb, Rpl35a, L3hypdh, Lypla1, Fkbp11, Mcrip2, Sod2, Swi5, Gstt3, Tmem223, Ugdh, Hmgn3, Slc38a3,
Gsr, Tbce, Pgrmc1, Tmem135, Derl1, Emc10, Ran, Rps6, Pck2, Tram1, Acsl4, Ndrg1, Cth, Pc, Ugt2b15, Psme4, Rbis, Rps7-ps20, Adtrp, Atf3, Gpx2, Hprt1, Prdx1, Snx2, Npm1,
Zc3h15-ps3, Tagln2, Manf, Vegfa, Gars1, Lyz2, Col4a5, Lsm5, Tmed7, Olfml1, Tmem116, Abcb6, Naxd, Vnn1, Hnrnpm, Churc1, Dnajc3, Cdhr5, Acaa2, Ftcd, Gadd45a, Tmem183a, Txn1, Fth1, Apcs,
Lamp2, Rpl39, Ak3, Amacr, Tmem150a, Nfe2l2, Glyatl2, Hmgb1, Cct2, Pdcd6ip, Rps8, Reep6, Sccpdh, Lhpp, Kcna2, Glrx3, UGT1A6, Atp5mc1, Acox1, Gstp1, Pdia3, Timm8a1, C10h5orf15, Mif, Alas1,
Hdip1, Mrps7, Acsl3, Ubl3, Nae1, Hadhb, Dnaja2, Lyplal1, Adamts1, Decr1, Pfdn5, C5h1orf210, Ranbp9, Sephs2, Med21, Tgif1, Tsku, Dram2, Stard10, Selenoh, Spp1, Gdi2, Hspa5, Rbbp7, Plpbp,
Ncbp1, Tfam, G3bp2, Hspa8, Cyp2e1, Cbfb, Memo1, Aldh6a1, Tgoln2, Slc40a1, Aadat, Ccng1, Btg2, Hsd17b10, Mrpl53, Vmp1, Odc1, Sult1c2a, Slc22a12, Fgf9, Ugp2, Mpc1, Timm10, Akr7a3, Ugt2b7,
Gbe1, Gsta2, Ankrd13c, Eif2s2, Ndufv2, Mrps30, Marchf6, Slc15a1, Psmb4, Abcc4, Tarbp2, Stradb, Rps10, Arl6ip5, Smad5, Chordc1, Srxn1, Plpp2, Gpx3, Sec23b, Rpl32, Chchd3, Tmed2, RGD1564906, Rpl10,
Ctsl, Pck1, Mrpl32

Down-regulated or lower (321):
Abhd14b Abhd17c Acad8 Acsm2 Acss2 Acta2 Acy1 Adi1 Agxt2 Ahcy Akr1a1 Akr1b1 Alad Alas2 Aldh3a2 Anapc5 Anpep Anxa1 Anxa5 Ap2m1 Apoe Arf4 Aspg Atp5f1a Atp5f1c
Atp5f1d Atp5mc2 Atp5mc3 Atp5pb Atp5po Atp6ap2 Babam2 Bach1 Bckdhb Bckdk Bex3 Bkgd Bri3 Btbd2 C13h1orf116 Calb1 Calm2 Calm3 Cbx6 Ccn2 Cd63 Cd74 Cdc42 Cdkn2c Cdo1
Cela1 Ces1c Cfl1 Cib1 Cisd1 Clcnka Cltrn Cnn3 Cnpy3 Coa5 Col4a1 Cops9 Copz1 Cotl1 Cox14 Cox5a Crat Crtap Cryab Csde1 Csrp1 Ctbp1 Ctdsp1 Cxcl12 Cxxc5
Cyb5a Cycs Cyp51 Dao Dcxr Ddc Ddx27 Defb1 Degs1 Dgkg Dio1 Dpp7 Dus1l Dynll1 Echs1 Eci3 Eef2 Eif4g2 Epcam Eps8 Erp29 Esd Espn Etnk1 Fbxo9
Flna Fmo1 Fmo3 Fuom Fxyd2 Gabarap Gatm Gc Glyr1 Gnb1 Grhpr Gucy1b2 Gyg1 H1f0 Haao Hadh Hao2 Hbs1l HIST1H4B Hk1 Hmga2 Hmgn1 Hsbp1 Hsd11b2 Htra1
Iah1 Ibsp Idh3g Ifngr1 Igfbp3 Igfbp5 Igsf11 Immt Inmt Isoc2b Isyna1 Itm2c Khk Pnp Krt7 Lamp1 Lamtor1 Ldha Ldhb Lgals3bp LOC103690178 LOC302085 LOC690109 Lrp2 Lrpap1
Ltbp4 Lypla2 Mat2b Mbd3 Mdh1 Mdh2 Mgp Micos10 Minpp1 Mkln1 Mogs Mpnd Mpst Mrfap1 Mrpl17 Mrps16 Mrps24 Msmo1 Msrb1 Mtarc2 Mtch2 Myh9 Nat8f3 Ndufa3 Ndufa5
Ndufaf8 Ndufb10 Ndufb11 Ndufb5 Ndufb7 Ndufb8 Ndufs7 Nedd4 Nherf1 Nlrp6 Nme1 Nme2 Nnt Npc2 Nrep Nudt16l1 Nudt4 Osbpl9 Osgin1 Palm2akap2 Pccb Pcolce Pdzk1ip1 Pgam1 Pgap6
Pgk1 Phpt1 Pitpnb Pkig Plac8 Plau Plbd2 Plekhb2 Plpp3 Podxl Pole4 Ppfia4 Ppp1r1a Ppp1r1b Ppp2ca Ppp2r1b Prkg2 Proc Prph Psmc1 Psmd2 Psmg1 Ptgds Ptger3 Pttg1ip
Puf60 Pxmp2 Pyroxd2 Rab17 Rap1gap Rarres2 RGD1561181 RGD1565889 Rin2 Rnpep Rpl10a Rpl6 Rps15 Rps17 Rps3a RT1-Da Rtl8a S100a1 S100a4 Samm50 Sat2 Scnm1 Sdhb Sdhd Selenop
Septin4 Serping1 Sert1 Sf3b2 Sgta Slc19a1 Slc22a2 Slc25a10 Slc25a3 Slc25a30 Slc25a4 Slc37a4 Slc38a2 Slc3a1 Slc4a4 Slc7a12 Slc7a7 Smpd1 Snw1 Snx3 Snx5 Sod1 Sparc Spp2 Sptbn1
Src Stat3 Stmp1 Sub1 Sult1a1 Sumo3 Tceal9 Tff3 Tgm2 Thap4 Thnsl2 Timm13 Timm17a Tln1 Tmem14c Tmem252 Tmem256 Tmem50b Tmem51 Tmlhe Tns1 Tpcn1 Tpm4 Tpt1 Trak1
Trappc1 Trappc6a Trim28 Trim3 Tubb5 Uap1l1 Ube2z Upb1 Uqcrh Urod Use1 Usp2 Vdac2 Vim Vps29 Wbp2 Wsb2 Xylb Xylt1 Zeb1 Zfp541
